Gene set: Medial Prefrontal Cortex Germ-Free GSE75816 1
Species: Mus musculus
Database: Enrichr library RNAseq Automatic GEO Signatures Mouse
Study: GSE75816
Set type: genes differentially expressed between conditions of a GEO RNA-seq study

Up-regulated or higher (250):
Trim16, Pld5, Cldn11, Pou6f2, Gpcpd1, Zmat1, Tnfrsf18, Gucy2e, Nr1d1, Snx7, Mal, Gpr37, Retreg1, Hmgb3, Ahcy, Kdm6b, Pnrc1, Adrb1, Tmem63a, Med7, Fermt2, Pcdhga2, Gvin1, Klhdc1, Ermn,
Icosl, Ubl3, Gm10420, Tcea1-ps1, Mid1, Ccdc184, Rpl21, Sytl2, Olfm3, Dmkn, Hspb8, Coq10b, Omg, Adgra3, Aspa, Vxn, Gm13835, Mog, Pwwp4b, Vps29, Micu3, Cd38, Zcrb1, Nr1d2, Grip2,
Bhlhe40, Nr4a1, Slc2a1, Rpl7a-ps10, Gm8226, Aktip, Zfp189, Inpp5f, Cpox, Sp6, Bdnf, Serpini1, Prr5l, Gpr3, Gbe1, Tmed5, Mobp, Pde8b, Cabyr, Spry4, Pde8a, Gabrg2, Enpp2, Mpc1, Cfap74,
Chn1, Klhl4, Syt2, Hlf, Ano3, Tspan2, Ptges3-ps, Rab21, Dusp1, Scn4b, Ggps1, Znf41-ps, Plekhh1, Tpm3-rs7, Arpp19, Gnb4, Ciart, Csrnp1, Rpl7a-ps3, Ndfip2, Ctla2a, Plk3, Sgk1, Oxsr1, Pllp,
Phyh, Epb41l5, Nrip3, Egr1, Tfb2m, Tmem68, Evi2a, Elavl4, Mmd, Fgf5, Fkbp3, Arc, Kpna2, Klf10, Vmp1, Dct, Qdpr, Yae1d1, Ccl27al, Dbp, Zc2hc1a, Cfap36, Trib1, Plp1, Egfl8,
Ier5, Sass6, Ubtd2, Gm17828, Parn, Rapgef4, Bhlhe41, Lpar1, Fbxw2, Nfyb, Tsc22d3, Fam98a, Snap25, Ell2, Eif5a2, Pak5, Rbfox1, Gucy2g, Stard6, Plekhb1, Dcdc5, Gjc3, Cycs, Noct, Nr4a2,
Tmem278, Kat2b, Krcc1, Net1, Fos, Casp9, Sumo2, Zfp617, Map2k3, Gtf2a1, Glrx, Ublcp1, Fa2h, Jdp2, Arl3, Asb7, B230217C12Rik, Sertm1, Rbm3, Crppa, Cpm, Adamts4, Fam53b, Mbp, Nek11,
Gm13301, Midn, Grsf1, Per1, Adam23, Lta, Sik1, Cd55, Hint2, Id2, Rara, Strip2, Brinp1, CR974586.6, Rida, Egr2, Dusp5, Myrf, Prelid3b, Prss23, Rnaseh2b, Nefl, Opalin, Hnrnpa3, Dusp6,
Sap130, Klf4, Megf10, Desi1, Fam133b, Parpbp, Sarnp, Tnfaip6, Kcnj3, Tusc1, Rnf39, Ankrd29, Ugt8a, Mag, Golga7, Arhgap15, Lypla1, Ogfrl1, Bcas1, Gm8797, Larp1b, Gm13864, Bckdhb, Gm5859, Or2ak4,
Gask1b, Slc44a1, Vcp-rs, Nrn1, Scrt1, Gm10600, Mnt, Nars1, Hnmt, 1700066M21Rik, Tiparp, Hbb-bt, Lactb2, Rbfox3, Pcna, Crh, Acy3, Taf7, Elovl7, Ca2, Ptgr2, Pcdh7, Gm15043, Gm5619, Gm4366

Down-regulated or lower (250):
Sap25, Gm6451, Hbq1b, Snx11, Cemip, H2-Eb1, Gm3512, Dse, Col1a1, Ngp, Lgals3bp, Rpp25l, H2-DMa, Dsp, Ngb, Sgsm2, Dnah11, Tnfrsf1a, Chd3, Dapk1, Sla2, Mapk3, Dock8, Gm9722, Uba7,
Slc7a3, H2-T24, Ssbp4, Syt17, Gm10163, Sphk1, Matn2, Gjb2, Ripply3, Gm3667, Naga, Dctn3, Hs3st3b1, Serping1, Gm3696, Polr1a, A530016L24Rik, Cp, Tapbpl, Mmp14, Alms1-ps2, Mrc2, Notch2, Mgat1, Trmo,
P3h4, Whr1, Myo1h, 1700048O20Rik, A2m, Mief2, Unc93b1, Dpysl5, Ap1g2, Gpsm1, Slc1a6, Tuba1c, Gm14681, Pde2a, Plcg2, Igf2, Gaa, Telo2, Galt, Rbp1, C1qb, Trp53i11, Fxyd6, Or5au1, D830030K20Rik,
Traf1, Glns-ps1, Myo5b, Sigmar1, Grin2a, Hap1, Vat1l, Fn1, Six1, Eln, Gpc2, Kpna2rt, Cybb, Best1, Ppm1h, Lamc3, Samd14, Ak9, Stag3, Gm2237, Dpy19l3, Slc13a4, Nbl1, Pnck, Pla2g15,
Slc6a13, Plxnb1, Fads1, Gm42878, Wfikkn2, C4b, Zfp39, S100a9, Stab1, Mgp, Adamts2, Rad9b, Casp4, Flnc, Sdk2, Pcolce, Ccdc40, Baiap3, Cd6, Otof, Eef1g, Ackr1, Hrk, Slit1, Ctsc,
Gm3468, Ccbe1, Gm14150, Col23a1, Gm13002, Wnk4, Ifit1bl1, Cyp1b1, Tnrc18, Oasl2, Tpm3, Lyz2, Npff, Csf1r, Col5a2, Rpl7a, Krt77, Klhdc8a, Fhip1a, Cpne6, Slc41a1, Hsd17b8, Pla2g7, Rab3il1, Gm42642,
Wdr6, Sh3rf3, Crym, Gm10259, Cdh13, Fchsd1, Itpr3, Lag3, Pnma8b, Fggy, Thbs3, Fbln1, Vill, Slc26a9, Lypd1, Lrp13, Mndal, Lamb1, Adgre1, 1700010I14Rik, Capn3, Olfml3, Sla, Astn1, Ifit3,
Mmp2, Dio3, Mfge8, Evc2, Pnpo, Adamts16, H2-Q6, Hspg2, Kcnj16, Trim12c, Alox5, Nt5e, Atp13a4, Clcnka, Coq8b, Ifit1, Myo1f, Fbln5, Pdcd11, Tmem130, Smpdl3b, Lrrc75a, S100a8, Msln, Dusp26,
Galnt10, Camkv, Nat8f4, Coch, Grin3a, Hmgcl, Vwf, Plxnb2, Arhgap22, Gm10039, Ackr5, Gm3636, Gm14410, Arid3c, Islr, Taf4, Gm6568, Ypel1, Col1a2, Lepr, Prg4, Il11ra1, Gm18451, Zic4, Mrc1,
Uaca, Zfyve26, Rps26-ps1, Thsd4, Cpne7, Gm6563, Rnf41, Il3ra, Gnal, Slc7a11, Mmp19, Ahcyl, Gm10570, Efcab9, Kcnip2, Slc6a12, Vcp, Kl, Cdhr1, Gm5124, Gm21596, Tubb6, Rhcg, F2rl1, Pkn1
